BRD-K88573743_A443654_SKBR3_3_h_3.33_um
Homo sapiens, Harmonizome dataset LINCS L1000 CMAP Signatures of Differentially Expressed Genes for Small Molecules

Set type: small molecule perturbation
Association: gene-small molecule associations by differential expression of gene following small molecule perturbation
Measurement: gene expression by L1000 assay

Increased expression (43):
- GPX1 (glutathione peroxidase 1)
- VIM (vimentin)
- ALDH1A3 (aldehyde dehydrogenase 1 family member A3)
- NQO1 (NAD(P)H quinone dehydrogenase 1)
- PTPRE (protein tyrosine phosphatase receptor type E)
- QPCT (glutaminyl-peptide cyclotransferase)
- CXCL8 (C-X-C motif chemokine ligand 8)
- RAMP1 (receptor activity modifying protein 1)
- ME1 (malic enzyme 1)
- CD52 (CD52 molecule)
- ANKRD10 (ankyrin repeat domain 10)
- NQO2 (N-ribosyldihydronicotinamide:quinone dehydrogenase 2)
- A2M (alpha-2-macroglobulin)
- MXRA5 (matrix remodeling associated 5)
- CLEC11A (C-type lectin domain containing 11A)
- RNF130 (ring finger protein 130)
- CXCL1 (C-X-C motif chemokine ligand 1)
- ZDHHC6 (zDHHC palmitoyltransferase 6)
- SKAP2 (src kinase associated phosphoprotein 2)
- NKTR (natural killer cell triggering receptor)
- PXDN (peroxidasin)
- TRA2A (transformer 2 alpha homolog)
- WASHC4 (WASH complex subunit 4)
- CXCL5 (C-X-C motif chemokine ligand 5)
- PLBD1 (phospholipase B domain containing 1)
- COL6A3 (collagen type VI alpha 3 chain)
- MME (membrane metalloendopeptidase)
- PHYH (phytanoyl-CoA 2-hydroxylase)
- MSN (moesin)
- NETO2 (neuropilin and tolloid like 2)
- MAOA (monoamine oxidase A)
- ZNF91 (zinc finger protein 91)
- PLIN3 (perilipin 3)
- TRAF5 (TNF receptor associated factor 5)
- HOXA5 (homeobox A5)
- GOLGA8A (golgin A8 family member A)
- 1060P11.3
- HPGD (15-hydroxyprostaglandin dehydrogenase)
- NTS (neurotensin)
- CIAO3 (cytosolic iron-sulfur assembly component 3)
- HSD17B4 (hydroxysteroid 17-beta dehydrogenase 4)
- FABP4 (fatty acid binding protein 4)
- ST3GAL5 (ST3 beta-galactoside alpha-2,3-sialyltransferase 5)

Decreased expression (56):
- AHR (aryl hydrocarbon receptor)
- ANXA3 (annexin A3)
- ASF1A (anti-silencing function 1A histone chaperone)
- AURKA (aurora kinase A)
- BAMBI (BMP and activin membrane bound inhibitor)
- BCL7B (BAF chromatin remodeling complex subunit BCL7B)
- BIRC3 (baculoviral IAP repeat containing 3)
- CADM1 (cell adhesion molecule 1)
- CD24 (CD24 molecule)
- CDC42EP4 (CDC42 effector protein 4)
- CDKN1B (cyclin dependent kinase inhibitor 1B)
- CLEC3B (C-type lectin domain family 3 member B)
- CLU (clusterin)
- CSTF1 (cleavage stimulation factor subunit 1)
- DDIT4 (DNA damage inducible transcript 4)
- DNAJB1 (DnaJ heat shock protein family (Hsp40) member B1)
- DUSP14 (dual specificity phosphatase 14)
- ENC1 (ectodermal-neural cortex 1)
- ETS2 (ETS proto-oncogene 2, transcription factor)
- FASTKD5 (FASTK mitochondrial RNA regulator 5)
- HES1 (hes family bHLH transcription factor 1)
- HILPDA (hypoxia inducible lipid droplet associated)
- HSPA6 (heat shock protein family A (Hsp70) member 6)
- HSPB8 (heat shock protein family B (small) member 8)
- ID2 (inhibitor of DNA binding 2)
- ID3 (inhibitor of DNA binding 3)
- IER3 (immediate early response 3)
- IGFBP5 (insulin like growth factor binding protein 5)
- KLHL9 (kelch like family member 9)
- KLK5 (kallikrein related peptidase 5)
- KRT23 (keratin 23)
- MAT2A (methionine adenosyltransferase 2A)
- MYC (MYC proto-oncogene, bHLH transcription factor)
- NEDD9 (neural precursor cell expressed, developmentally down-regulated 9)
- NET1 (neuroepithelial cell transforming 1)
- NFKBIA (NFKB inhibitor alpha)
- NRIP1 (nuclear receptor interacting protein 1)
- NUP62 (nucleoporin 62)
- NXT1 (nuclear transport factor 2 like export factor 1)
- PROM1 (prominin 1)
- RAE1 (ribonucleic acid export 1)
- RPS11 (ribosomal protein S11)
- SCGB2A2 (secretoglobin family 2A member 2)
- SLC30A1 (solute carrier family 30 member 1)
- SLPI (secretory leukocyte peptidase inhibitor)
- SOX9 (SRY-box transcription factor 9)
- TBP (TATA-box binding protein)
- TBPL1 (TATA-box binding protein like 1)
- TIPARP (TCDD inducible poly(ADP-ribose) polymerase)
- TM4SF1 (transmembrane 4 L six family member 1)
- TUFT1 (tuftelin 1)
- USP1 (ubiquitin specific peptidase 1)
- VEZF1 (vascular endothelial zinc finger 1)
- YTHDF1 (YTH N6-methyladenosine RNA binding protein F1)
- ZFP36L2 (ZFP36 like 2 zinc finger CCCH-type)
- ZNF22 (zinc finger protein 22)
